Organism: Rattus norvegicus
Source: Enrichr library DrugMatrix
Set type: genes differentially expressed in rat or human cells and tissues after a compound
Resource: https://ntp.niehs.nih.gov/drugmatrix/

Up-regulated or higher (293):
Aadat, Abcb11, Abcd3, Abcf2, Acaa1b, Acaa2, Acadl, Acadm, Acads, Acadvl, Acat1, Ace, Acox1, Acsl1, Acsl4, Acsm2, Acss2, Acy1, Adamtsl4, Adh1c, Adhfe1, Adtrp, Afg3l2, Aig1, Akr1c14,
Alas1, Aldh3a2, Aldh6a1, Ang, Apcs, Apoa2, Apoe, Arhgap8, Arl8b, Asic3, Tat, Atf3, Atp1b1, Atp5f1c, Atp5f1d, Avpr1a, Azgp1, Bckdhb, Bsg, Btg2, C3, Ca5a, Camk2n1, Capn15, Cd74,
Cebpa, Cenpi, CES5, Chpt1, Cisd1, Cisd3, Clta, Clu, Cmbl, Commd5, Copz1, Cox5a, Cox7b, Cpq, Cpt1a, Cpt2, Crat, Crot, Csad, Ctsf, Cyb5a, Cyp17a1, Cyp2c22, Cyp2c6, Cyp2e1,
Cyp3a23-3a1, Cyp51, Cyp7a1, Dapk1, Ddc, Ddx27, Decr1, Degs1, Dgat2, Dhdds, Dmgdh, Dohh, Dynll2, Ebp, Echdc1, Echdc2, Eci3, Eef2, Ehhadh, Eif3g, Eif3h, Emc3, Enc1, Ephx1, Ephx2,
Esd, Etfb, Ethe1, Faap24, Fabp1, Fads1, Fads2, Fah, Fahd2a, Fam120a, Fbp1, Fbxw5, Fos, Ftcd, Fth1, Fzd5, G0s2, Gadd45a, Gck, Gclm, Gdf15, Gnmt, Grhpr, Grpel1, Gstt3,
Haao, Hacl1, Hadh, Hadhb, Hectd1, Herpud1, Hmga2, Hmgcs1, Hmgn1, Hpn, Hsd17b10, Hsd17b2, Hspa8, Ibsp, Id2, Ier2, Jun, Katnbl1, Kcna2, Kctd6, Klf15, Klf9, Kmo, Lactb2, Lamp2,
Larp4b, Ldhd, Lhpp, Lipc, Lrp1, Lrpap1, Macrod1, Mat1a, Mcrip2, Mfsd2a, Mgat3, Mif, Mlycd, Mpnd, Mrpl16, Mrps18b, Mrps31, Mrps35, Mrps5, Msmo1, Mtarc1, Mtarc2, Mvd, Mvk, Napa,
Ndufa3, Ndufb10, Ndufb7, Ndufs7, Nipsnap1, Nit1, Nlgn2, Nop9, Nptxr, Nr0b2, Nrbp2, Nudt4, Nudt7, Olig1, Os9, Pcbp1, Pck1, Pdk4, Pdlim1, Pecr, Pex11a, Pfkfb1, Pgap6, Pgrmc2, Phlda3,
Pigr, Pitpnb, Pklr, Plaat3, Plin3, Pmpca, Pmvk, Pnpla2, Pon1, Popdc2, Ppcs, Prelid1, Prodh1, Prodh2, Psma5, Psmb4, Psmc2, Psmc4, Psmd2, Psmd6, Ptgis, Pts, Pxmp2, Pxmp4, Rbis,
Rbm8a, Reep6, Retsat, Rfc1, RGD1564906, RGD1565157, Rnaset2, Rpl10, Rpl10a, Rpl12, Rpl29, Rpl39, Rps15, Rps3a, Rreb1, Rrp7a, Samm50, Sars1, Sc5d, Sdhb, Sds, Sert1, Shmt2, Slc22a7, Slc25a25,
Slc25a30, Slc27a2, Slc38a2, Slc6a13, Smad5, Smpd1, Sptbn1, Sqor, Srd5a1, Srrm2, Stard10, Stbd1, Suclg1, Sult1a1, Sult2a1, Tacr1, Tardbp, Tgm2, Tmem14c, Tmem150a, Tmem176a, Tmt1a, Tnf, Trap1, Tsen34,
Tsku, Tst, Tubb4b, Ube2g2, Ugdh, UGT1A6, Upb1, Vnn1, Wbp1l, Wbp2, Yars1, Ybx1, Ywhah, Zeb1, Zfp354a, Zfp36, Zfp36l1, Zfp36l2

Down-regulated or lower (307):
A2m, Aadac, Abcc6, Abhd2, Acad8, Acly, Acp2, Actl6a, Adi1, Adss2, Aif1, Akr1d1, Akr7a3, Akt1, Alas2, Alb, Amacr, Aox1, Apoa1, Apoc1, Arf4, Arhgef19, Asgr2, Atp5mc3, Atp5pb,
Atp5po, Baat, Babam2, Banf1, Bet1, Bkgd, Bmal1, Bola1, C13h1orf115, C18h18orf32, C1qa, C4bpa, C4bpb, C5h1orf210, C9, Ca3, Calm2, Canx, Cavin3, Ccl6, Cd1d1, Cd302, Cdc42, Cdc50a, Cdh1,
Cdip1, Cdo1, Cept1, Ces1c, Cfi, Churc1, Clp1, Cmpk1, Cnot10, Comt, Copa, Cops9, Cp, Cpb2, Crem, Crym, Cth, Ctsc, Ctss, Cycs, Cyp1a2, Cyp2a2, Cyp2c11, Cyp2f4, Cyp3a18,
Dab2ip, Dctpp1, Dcxr, Depp1, Dio1, Dnajc24, Dnase1l3, Dpys, Dram2, Dstn, Dusp11, Eef1b2, Egfr, Eif5, Enpep, Enpp2, Erp29, F5, Fasn, Fbxo9, Fcgrt, Fcna, Fetub, Fgb, Fkbp11,
Fkbp1a, Gbe1, Gc, Gchfr, Gdi2, Glul, Gnpnat1, Golga7, Gsta2, Gstm1, Gsta3, Gucy1b2, Gusb, Hao2, Havcr1, Hikeshi, Hrg, Hsd17b6, HSD3B, Hspa5, Hspe1, Htra1, Inmt, Insig2, Isca2, Itih3,
Itih4, Itm2c, Ivns1abp, Jtb, Kat2b, Kdelr2, Khk, Pnp, Kynu, Lamtor2, Lcat, Ldha, Ldhal1, LOC120101643, LOC685548, Map2k5, Mbl1, Mgat1, Mgat4b, Mgst1, Mpc1, Mrpl15, Mrpl28, Mrps23, Mrps24,
Mrps33, Msrb1, Mtch2, Mtpn, Ndfip1, Ndufa5, Ndufb11, Ndufb5, Ndufb8, Nedd4, Nedd8, Nek7, Nfe2l2, Nherf1, Nlrp6, Nme2, Notch2, Npm1, Nqo1, Nr1h4, Nrep, Nsdhl, Nt5e, Oaf, Osgin1,
Ostf1, P4hb, Pabir1, Pah, Pccb, Pdia3, Pdia4, Pdia5, Pemt, Pfdn1, Pgk1, Pgrmc1, Plg, Plpp3, Pnrc1, Pon2, Ppa1, Ppif, Prdx1, Prdx2, Prdx4, Proc, Prph, Psma6, Psmb10,
Psmb7, Psmb9, Psme1, Ptgr1, Pttg1ip, Qprt, Rab38, Rarres2, Rbp1, Rcl1, Rdh11, Rdh16, RGD1561181, RGD1565889, Rida, Rnase4, Rnf128, Rnf5, Rnls, Rpl6, Rps10, Rps11, Rps17, Rps19, Rps20,
S100a16, Sdf2l1, Sdf4, Sec11a, Sec11c, Sec22b, Selenof, Selenoi, Selenop, Selenow, Sephs2, Serp1, Serpina10, Serpina3m, Serpina3n, Serpind1, Serping1, Skap2, Slc16a1, Slc19a2, Slc22a1, Slc2a2, Slc37a4, Slc39a4, Slc39a8,
Slco1a1, Snrpel1, Snx3, Sod1, Sod2, Sparc, Spcs3, Spp2, Srsf5, Ssr2, Stac3, Stat3, Stmn1, Sub1, SULT1C1, Sult1e1, Tarbp2, Tbca, Tbce, Timm10, Timm13, Timm23, Tmbim6, Tmed10, Tmed2,
Tmed7, Tmed9, Tmem205, Tmem256, Tmem50a, Tram1, Tsc22d1, Tspan12, Ttn, Txn1, Tyrobp, Ube2b, Ube2l6, Ube2r2, Ubl4a, Ugp2, Ugt2b15, Uqcc2, Urah, Uxt, Vdac2, Vdac3, Vkorc1, Vps25, Vps29,
Vtn, Washc3, Yipf1, Yipf5, Ypel3, Yrdc

Set: Valproic Acid-1500 mg/kg in Water-Rat-Liver-3d
